Gene list: Double-Stranded Alu Relapsing Remitting GSE126427 1
Species: Homo sapiens
Database: Enrichr library RNAseq Automatic GEO Signatures Human
Study: GSE126427
Set type: genes differentially expressed between conditions of a GEO RNA-seq study

Up-regulated or higher (250):
A2M, ABCA7, ACCS, ACSL3, ADCY7, AF011889.5, AGER, ANKAR, ANKZF1, AOAH, ARAP2, ARFGEF1, ARHGAP24, ARHGAP4, ARHGEF1, ARHGEF34P, ASB7, ATXN7L1, AXIN1, BCL2L15, BCL9L, BLTP1, BTN3A3, C11orf65, C1QTNF7,
C21orf58, CALM1, CAMK2G, CAMTA2, CBLB, CCNJ, CD160, CD53, CD70, CD8A, CDK12, CDK17, CENPO, CH17-431G21.1, CHKB, CLEC2D, CLIP4, CNOT3, CNOT7, COG7, COX6C, CRAMP1, CSTF2T, CTD-2013N17.1, CUL1,
DDX11, DDX46, DGKZ, DHX16, DICER1, DIPK2B, DNAJC13, DOCK2, DTX2, DYNC1LI2, EIF4G3, EWSR1, FAM111A, FCGR3A, FHIP1B, FPGS, FYN, GAB3, GABBR1, GBP5, GFI1, GMIP, GNLY, GPR18, GPR22,
HERC3, HIF1A, HMGB3P9, HNRNPH1, HPS3, HSPA7, IGHA1, IKBKB, INTS1, ITGAL, ITGB1BP1, ITGB7, ITPR2, KAT2A, KLRG1, KPNB1, KRT17P8, LGALS8, LIMD2, LPAR2, LYST, MAB21L2, MACROH2A1, MAMDC4, MCM3AP,
MDN1, MEGF11, MFNG, MIA, MIB2, MTMR4, MUS81, MYBL1, MYBPC3, MYCBP2, MYO15B, MYO1G, NAAA, NADK, NDUFB8, NECTIN2, NHS, NLRC5, NOC3L, NOLC1, NPIPA1, NPIPB5, NPRL2, NSD3, NSFP1,
OGT, OR52K1, OR52K2, OR52P2P, PDCD5, PFN1, PFN1P2, PGGHG, PHF5A, PHKA1, PI4KAP2, PIK3CA, PIK3R5, PITPNB, PLAGL1, PLCG1, PMS2P3, POLG, POU2F1, PRKCH, PRKDC, PRPF18, PRRC2B, PSMC1, PSMD1,
PTPRA, PUS3, PZP, PZP2P, RAB39B, RAB3GAP2, RACGAP1, RAMAC, RAP1GAP2, RASGRP2, RAVER2, RBMX, RCC1, RCN3, RDH14, RGL4, RIMBP3C, RNF213, RNF38, RORA, RP11-1212A22.4, RP11-231C14.4, RP11-239C9.1, RP11-345P4.6, RP11-411B10.4,
RPE, RRAS2, RRN3P2, SAMD3, SASH3, SBF1, SEMA4D, SF1, SIGLEC16, SLAMF6, SLAMF7, SLC25A46, SMAP2, SMG1P5, SNRK, SNRPB, SPDYE15, SPDYE2, SPDYE6, SPMIP5, SPON2, SRGAP2, SRPK2, SRPRA, SRRM2,
STAT1, STIM2, STK24, STS, STX6, SUMO2P19, SUPT5H, SUV39H1, SYTL3, TARS1, TAS2R18P, TAS2R30, TBX21, TCIRG1, TDRD9, THOC1, TLDC2, TM9SF2, TMC8, TMEM214, TNFAIP3, TOMM70, TRAJ18, TRAPPC13, TSPAN32,
TTC13, TTC31, TYK2, UBA7, UBAP2L, UBE2K, UBE2Q2, UCHL5, UPK3BL1, USP25, UTRN, VEPH1, VPS13C, VPS13D, WASH2P, WASHC2C, WDR45B, WDR46, YJU2, ZCCHC17, ZDHHC6, ZGPAT, ZNF512, ZNF592, ZZEF1

Down-regulated or lower (250):
AC007040.11, AC240274.1, ACOT2, ACSL6, ACSM5, ADAM19, ADGRG1, AHR, AJUBA, AL022397.1, ALAS2, ALPL, ANKRD9, ANTXRL, ANXA2R, ANXA3, APH1A, ARL6IP4, ARSL, ASL, B3GALT1, BORCS5, BTF3, BTF3L4, BTG2,
C1RL, CACNA1D, CAPN8, CARD10, CBS, CCDC144BP, CCNI, CCR4, CD300LB, CDH9, CDHR4, CDK4P1, CEACAM21, CFAP210, CHMP3, CHTF18, CLIC1, CPT1A, CRIP1, CTC-454I21.3, CUL3, CXCL5, CYB5D2, DAB2, DCLK3,
DCST1, DENND6A, DHRS7, DLEC1, DMBX1, DMTN, DNAJC30, DSP, DUXAP9, DYNLL2, ECHS1, EMP1, ERO1A, FABP4, FAM110D, FAM157A, FAM197Y8, FAM20B, FAM27E2, FGF2, FLOT2, FMN1, FOXB2, FOXF1, FPR1,
FRAT2, FRG1, FRG1HP, FRG1KP, FRMPD3, GM2A, GMEB1, GOLGA8N, GP1BB, GP5, GPR161, GPRC5A, GTF2IP13, GTF2IP20, H2AC20, HAPSTR1, HBG2, HIVEP1, HLA-B, HLA-C, HLA-DOA, HOXC12, HS1BP3, HSPA1A, HSPA1L,
HYCC2, ICMT, IDS, IFNAR1, IQCF3, ITGB5, ITIH1, JAM2, JUND, KLF15, KLHL6, KLK2, KRT42P, LLNLF-173C4.1, LLNLF-176F2.1, LMLN, LPCAT2, LRRC25, LRRC28, LTB, MAGEA10, MAGIX, MANBAL, MBOAT2, MED18,
METRNL, MFSD2B, MGST1, MICA, MICAL2, MINDY1, MLIP, MMACHC, MPIG6B, MRPS16, MT-ATP6, MT-ATP8, MT-CO1, MT-CO3, MT-ND1, MT-ND2, MT-ND3, MT-ND4, MT-ND5, MTATP6P1, NAA20, NBPF8, NDUFB5, NDUFC2, NECAP2,
NLRP12, NME1P1, ORAI1, ORMDL2, PGRMC1, PKNOX1, PLCG2, PLXDC2, POU3F2, POU6F2, PPEF2, PPIE, PPM1D, PPP1R13L, PPP1R3B, PPT1, PRDX2, PRMT2IP, PROK2, PRR4, PRTFDC1, PTGIR, PTH2R, RAB2B, RALGPS1,
RASSF6, RCAN3, REEP3, REPS2, RHBDD1, RP11-206L10.2, RP11-226E21.4, RP11-229P13.2, RP11-241F15.9, RP11-291L22.9, RP11-466H18.1, RP11-572P18.1, RP11-710M11.1, RPL18, RPL34, RPL36A, RPL36A-HNRNPH2, RPL37A, RRP7A, RTBDN, SCN2B, SCUBE3, SEC22A, SEC22C, SEMA6D,
SENP6, SGTB, SIL1, SLC25A29, SLC25A37, SLC35E4, SLC6A20, SLCO3A1, SNX18P12, SORD2P, SPATA7, SRD5A3, SRI, STK38L, STX3, SULT1E1, SYCP3, SYK, TASL, TATDN3, THAP5, THBS1, THUMPD3, TMEM154, TMEM164,
TMSB10, TMT1A, TPTEP1, TRAPPC2B, TRIM67, UBXN2B, UCK2, UFC1, UPP1, VN1R107P, VPS35, WDR74, XTBD1, ZACN, ZDHHC14, ZFHX3, ZIK1P1, ZNF107, ZNF226, ZNF271P, ZNF274, ZNF285BP, ZNF543, ZNF607, ZNG1B
